Organism: Homo sapiens
Source: Harmonizome dataset NIBR DRUG-seq U2OS MoA Box Gene Expression Profiles
Set type: drug perturbation
Association: gene-drug perturbation associations by differential expression of gene following drug perturbation
Measurement: gene expression by RNA-seq

Increased expression (1603):
C6orf58, TKTL1, PGLYRP2, PTPMT1, ATP6V0B, TERT, TRIP6, ANO9, APOBEC3B, KCNH4, TNF, UPP1, MUC2, BATF, SLC3A2, IL34, HLA-A, ATF4, CXCL2, NEURL3, SEMA4A, PRR20G, HLA-B, SQSTM1, IGFBP1,
TOMM34, EGR4, SERPINA6, HRH3, PIM3, NFKBIA, HHATL, CXCL8, GET4, PPIF, RASA4B, LPA, NFKBIE, TRPV3, CAMKV, DNAH17, CD63, SLC12A7, CD300LB, SELENOM, ILK, CXCL3, TNIP1, CXCL1, PPP1R15A,
SPHK1, NR1D1, KLRC3, SCG2, IL23A, TNFRSF12A, NFKB2, RNF39, CSF3, CLCNKA, RNF114, INSC, IL32, LSR, IL1A, GBP5, VGF, SNAPC1, PCID2, RNASE7, EGR2, IL2RG, KCNB2, CUTA, TMEM151B,
FOSB, SH2D4B, SLC25A21, CHD4, RAMP3, ELF3, AEN, CREB3L4, RELB, CA3, IRGM, TRA2B, RBM4, OVGP1, HLA-E, GOLGA7B, AIMP2, SLC6A3, PER1, TMBIM6, DPF2, SCAMP3, MAFF, SLCO1B1, NLRP4,
ITGAM, STMN4, SLC6A19, COL11A2, OSER1, CIART, RNF223, FAM110A, GCNA, SLC22A1, CHGA, GPN2, LTB, HSD17B4, NFKBIB, ZFAND2A, SRSF7, RNF181, EPHA2, SERTAD1, AUP1, TRIM15, ACTN2, TMEM205, TRAF1,
BEX2, MAP2K3, SLC25A22, MTMR14, GDPD5, KRT7, AP5Z1, PDLIM2, LHFPL3, DGUOK, CYP1A1, AVPI1, PFN1, DDIT3, ICAM1, SYT5, TANK, IER2, DNAH10, PHLDA2, RNF5, GADD45A, PSMD9, PSME2, DNTTIP1,
TNFAIP3, SYNGR2, MYL12B, NFKB1, NANS, IKBKE, RND1, ATG101, IL6, DHX9, CSRNP1, GAL3ST1, GALE, NOSIP, SRSF2, PINLYP, BAG1, JMJD6, PEA15, TRAF4, OR2B6, RELL2, KIF2C, RP9, EFNA1,
TXNRD2, LRCH2, SLC16A9, UBL4B, SLC39A1, MTCH2, PDRG1, EIF2B2, ARFGAP1, USP36, PLA2G4C, MTCH1, PIP4P1, NISCH, PPP1R18, CDK4, CYSTM1, LGALS3, TNFRSF9, FOS, NSUN5, EGFL7, CLIC1, NECAP2, KLF15,
EIF1, IRF1, TMEM198, HDAC5, MYL12A, IP6K2, TSPAN2, WDR45B, YY1AP1, BHLHE41, PPP1R35, TFPT, STX5, PTGS2, DUSP2, CDH22, SLC20A1, CPNE1, IL11, BIK, SLCO5A1, BCL7B, DCDC2C, SCAF1, PRPF38A,
SEC14L2, WBP2, COLEC11, ITPA, APLF, PPME1, RYR2, UROD, FLII, SFPQ, SCRT1, RAET1L, SRRT, PSMA5, TRIM47, SNX8, RUNDC3A, TCEAL7, LAMB3, MAD2L1BP, RASSF1, HLA-C, DAGLB, ZC3H12A, LY6K,
NAT9, B2M, DNAI1, CCL4L2, RHOC, OPTN, ZNF655, STXBP6, PSMA7, DCAF7, RRP9, ID3, CIDEC, GRINA, TMEM200A, MAP1LC3B, KDM7A, SF3A1, CHMP4B, NR4A3, EMC9, SNAPC4, GABARAPL1, SLC38A1, RNMT,
SCN11A, VASP, CCDC50, DISP3, LSMEM1, TPPP3, SYP, PNPLA2, GMNN, TXNL4B, ALOXE3, NLRP11, CLVS1, RRAD, NPPB, TEX10, UBE2D3, HCN1, LTAP1, AKIRIN1, CIAO2B, EWSR1, PARP8, OCIAD2, NR4A1,
PITPNB, MYH6, YRDC, VSTM1, PPP1R2B, NUDT16L1, ARRDC4, PHF24, PQBP1, YIPF3, PRDM16, TEF, GRHL1, KLK10, KCTD5, GLS2, ZFAND3, CCL20, DGAT2, LACC1, SLC6A13, PIK3IP1, POU4F3, FRG2, NXT1,
HBP1, EIF5, BCL3, STX11, BIRC3, HNRNPC, UBXN1, RRP12, TNFRSF10B, RNF10, SMDT1, TOM1, CLN6, PRKCG, UNCX, TAPBP, ARL9, TSPAN4, CCDC174, SRSF3, TXNIP, PUF60, MCL1, PSMB1, CD40,
PIH1D1, KRT18, MED27, PLCD4, TAF4B, CHKA, KIFC3, PCMT1, ZNF622, RHBDD2, GOLT1A, FRMD6, RELT, PPP4R4, DNAH3, PI4KA, COPA, TSPYL2, SUCLG1, GDAP1L1, IFNGR2, PPY, DDX39A, CHTOP, CDCA8,
MUC5AC, RNASE1, ARL14, TENT5B, MMP19, MRPL47, CTSS, LBX2, PPP1R1C, TMX2, TARDBP, ATP6V1D, KLRC2, SARNP, SETX, SUPT4H1, CCNT2, ZFP36, ATP5PB, CD82, FOXJ2, ADM, LRRC37B, CFAP20, MRPL58,
LIN37, NDUFA6, RBM39, TCF21, ZNF550, OSGIN1, BCL10, CPEB1, ADNP2, CCNH, COL5A3, CEP95, CREBRF, ARPC2, ZNF207, PRKRIP1, VAV1, EIF3D, REL, AREG, TBX2, MAFG, GDAP1, NFYC, GPR176,
PSMG2, PLA2G12B, ZFYVE27, YAF2, UFD1, BBC3, IL4I1, USP39, ARC, BCL2L12, CYTH4, CHGB, ARF4, RNASEK, GORAB, RPS19BP1, HLA-F, SLC30A1, IER5, SIRT4, WWC1, LYPLA2, PI4K2A, RANGAP1, KHDRBS1,
CCNB1IP1, CFAP69, SAT2, PTTG1, ABL2, SLC25A25, LSM1, ACOT9, UBE2Q1, MYSM1, NOL7, PTX3, RHBDD3, ETV4, DDX10, GABARAPL2, TBC1D10A, COL28A1, IRF3, PRMT1, PPP1R2, SMTN, GTF2H1, KREMEN2, TRMT11,
RAB32, GPR137B, GNG2, EID2, FOSL1, MRPL10, RNASEH2A, STX3, SLC7A6OS, SH2D3A, TM2D1, RBFOX2, HPX, CAMTA1, TAS2R14, TSG101, CAMK1G, B3GNT5, ENO3, NGFR, SPAG1, SNW1, RFXANK, UVRAG, GSG1L,
PCDHB6, HGS, CDC14A, FUBP1, PILRA, RBM5, FBXO7, EIF4A2, ACADVL, USP43, DDX27, CA8, GNL1, ZNF383, ANKRD54, ATG3, CD83, NAT8, PLEC, CD163L1, TSC22D1, PIP5K1A, ALPK3, SLC37A1, CTNNA1,
SACK1G, ATP6V1E1, TMEM225B, LYG1, WDR73, PER2, HLA-G, CCND2, TMEM52B, SLC6A7, ARHGEF16, PPFIBP2, N4BP3, SPATS2, ASB1, TIFA, KRT10, POLR2C, TINCR, CTHRC1, CYLD, ZNF697, NKD2, TNFAIP2, AFF3,
PMPCB, CCDC28B, CWF19L2, MCFD2, PTGS1, PRR14, PLAAT1, DLST, YBX3, AP3B2, PHF21B, RSRC2, GOLGA2, PLGLB2, PNRC1, HID1, SELENOS, COQ6, GALNS, CD22, NPIPB7, WDR35, PHF23, PHC2, SLC39A9,
SURF2, ANKLE2, SIRT7, GOLGB1, VCX, TTC9B, ENKD1, TFE3, CA2, TAMM41, AKAP8L, SLC16A6, UBE2E1, FAM151B, ALDH9A1, ARL16, BUD31, POLR3C, SNAP29, GPX4, TTC21A, CNBP, CYFIP1, HELQ, FLVCR1,
CPLX1, MCCC1, AAMP, RIOK2, RRAGC, SERF2, GLIPR1, CD59, RAB10, ECD, NIM1K, ERVK3-1, WDR33, BCL11B, ACKR4, EML2, ARHGEF40, ERO1B, RAB5IF, RPL3, SRSF1, KCNQ1, MAPK8IP2, CSF1, IST1,
FGF8, SARM1, CSNK1D, SPNS2, MAL2, ZSCAN16, TRMT44, CREB5, ACHE, TXNL1, PCP4, SAP30BP, TNFAIP8L2-SCNM1, CLCN6, BCR, SLTM, ACIN1, POMZP3, PARD3, DDX5, RFPL4AL1, PGF, ESRRB, DXO, CWC25,
BNIP1, EPCAM, EXOSC1, DAPK3, NSMCE2, RASGRP1, SIRT6, ATP6V0D1, CRB3, SF3B1, TGM4, SDHD, ATP6V1G1, PDHB, FLOT1, WIPF3, FRG1, ENDOU, SH2D5, MIMS1, ZSWIM8, PTBP2, NDUFAF5, ARVCF, ZNF554,
KLF10, OTUD5, HPS1, ARID4B, GADD45B, NOP53, YWHAB, EIF2B5, SAP18, SRSF4, SMOX, PNO1, RSRP1, FAM53C, RBM42, SLC9A9, RNF40, CYP39A1, TUFT1, SEPSECS, SOD2, REPIN1, PHKG2, YTHDF1, POFUT2,
DYNC1LI1, CEP72, CRYBB2, MED10, SLC9A8, CCNL1, KIDINS220, FLVCR2, TRPV2, TMCC2, CRY1, MED13, CERS6, PELO, DDR1, BTN2A2, SF3A3, ATG12, CRTAC1, ERCC1, PIBF1, RCHY1, IGLL1, SERPINA1, FAM76B,
RRAGB, KDM6B, WDR45, BAIAP2L1, NPIPB15, CCDC181, PABPC1L, METTL23, PTGES3L-AARSD1, PARP11, GCH1, SUPT6H, PSMC5, NOXO1, DNAJB2, SLC35B1, NDC80, PROC, MMP28, NSUN6, PPIL4, THAP9, ST7L, BFAR, PSME1,
CLCN7, GGNBP2, FAM86B2, PRPSAP2, FAT3, TESK2, DAZAP2, CLK4, FBXO38, ABI2, THAP1, SMURF1, MUS81, OSBPL2, CRABP2, ULBP2, ZSWIM5, HSPB8, RTCB, DMBT1, RFX3, ZNF555, SNRNP27, KIF18A, DR1,
UBR1, YPEL5, PLK3, KHDRBS3, CSF2, PTH1R, RNGTT, KCNN4, RPS6KA1, AFF4, PRKAB1, FBXW8, GRSF1, RAB3GAP1, MYO5B, KAT5, RPAIN, FAM32A, NAPSA, RIC8A, OLA1, UNC13A, PRAME, CCL4, UBALD2,
NOP16, CARD18, LSM3, ATP7A, JMY, PTCD3, GPR3, UQCRC2, RNF115, ZNF200, OOEP, LGALS8, ARHGAP22, VWF, NUP42, ETV7, ZFR, NOP2, ATP6V0C, UAP1L1, PANX1, FNTA, RFPL4A, CYTH2, SMPD3,
HIF1A, RFK, BUD23, TMEM80, CHRNB1, ISG20, TERF1, LPIN2, ABCA13, SRP68, UTP3, COL17A1, NOL4, TPX2, SCRN1, XRN1, IFRD1, BTN2A1, OSBP2, LETM2, SYN1, CSPP1, TMEM132A, ARG2, ZSCAN12,
JAM2, CHIC2, SCYL1, WDR25, MTRF1L, PTPRH, FXR2, DDX43, NID1, CYB561, RAB13, SDCBP2, PNMA6E, DUT-AS1, THADA, LOC102724023, IMMP1L, PIAS3, IFFO1, SF1, IL6ST, SLC25A5, TMEM190, PSMB2, ZNF79,
MED19, NR1D2, CNOT10, RMC1, RAB38, ZNF280A, MRPL21, MTO1, TAF1D, ZNF410, LCE1E, COL12A1, AACS, C1orf50, PROX1, ZNF473, TAPBPL, POLR2G, ABAT, RIMKLB, KDM4C, C8orf33, SAAL1, MIB1, RRP8,
NBDY, IPPK, IGSF11, ATP6V0A2, TBKBP1, DDX56, FAM167A, RIMS2, ORAI1, STAT5A, NAGS, HSPBAP1, C14orf119, EFNA3, GRHL3, LETMD1, ATXN2, GTPBP1, NUP35, SPTBN1, KLHL24, TGIF2, NOL8, SYS1, DCTN5,
LPGAT1, NECTIN4, BRSK1, CYB5R1, DAD1, CIRBP, ATG4D, WHR1, FNDC11, WHAMM, UBAP1, OAZ2, SLC26A11, PAXIP1, ZNF267, OXSR1, LGALSL, GDF15, CSNK2B, CPNE4, FRMD4A, EIF2S1, FZD6, SLU7, TMEM42,
GABRA1, SPRED3, BAZ1A, HES7, FBXO22, AASS, CTAG1A, TMEM151A, MTSS1, CCNDBP1, GGT7, SUN2, TRAFD1, TXNDC17, GRTP1, MAGEA4, GOLGA4, NEK1, TTK, ZNF670, ANKHD1-EIF4EBP3, MPP2, RANGRF, MAFK, CD164,
MITD1, RGPD8, HSPA14, CEP135, UBXN6, YIPF4, VASN, SCAF11, GPCPD1, TOX4, SPNS1, R3HCC1L, PFDN2, DCUN1D5, NCAM2, EAF1, KIF26B, ELL, TMCO1, BRAF, KIN, EPB41L2, ZMAT5, MEGF11, CEP112,
TNIP2, KDM6A, RFNG, NBPF11, ZBTB17, SLC38A6, KIF25, PRPF6, ZNF433, UTP4, HNRNPLL, VAMP2, GPATCH2, KATNA1, CTNNAL1, TRIM4, TMEM161B, ITPR2, GALK2, ESF1, SURF6, SCFD1, RRN3, ZSWIM4, SENP7,
PRPF18, CCDC148, PAWR, EIF3M, SAMD4B, TDRD7, LPXN, ABCB1, RAB35, ARID3B, PISD, CRY2, VCX2, RBM15, LUC7L3, PELI2, SAR1B, RASGEF1C, TUT7, NUMB, CCNL2, GOLGA8A, C20orf144, DNAJC25, SMG9,
PRH1, FRG2C, ZNF316, PSMB7, SNAI1, OVCA2, TIMM23B, XPO5, CDK7, NLGN3, LRWD1, PEX16, C5orf34, JMJD1C, NEBL, FDX2, SLCO4A1, DHRS7B, CCDC32, OCIAD1, PFDN5, UTP14A, KPNA2, MAPK8, AKIRIN2,
CDK5RAP1, SRSF10, C1orf52, TFG, TRAPPC4, MRPS18A, BOD1, GPR108, THUMPD2, AAAS, PTHLH, RABGAP1L, AP3D1, COL22A1, PDPR, PHC3, AHCYL1, SH3GL3, B3GALNT2, PSMD8, NUP85, VCPKMT, ZNF394, DUSP12, TRIT1,
YPEL4, BBS1, YTHDC2, ATP6V0E1, MSANTD3-TMEFF1, MLKL, VDAC2, PPP2CA, HDIP1, LUC7L, POC5, DUSP11, OSCP1, MRFAP1, NXF3, TP53BP1, AJUBA, APOBEC3A_B, CBARP, CNKSR1, ARFGAP2, YME1L1, PITHD1, GCAT, WDR47,
PPM1E, TERF2IP, MOK, NEK2, MRPL51, PPIH, METTL22, CFDP1, ODR4, SDCBP, CWC22, TAX1BP1, DRP2, POLDIP3, FAM221A, RBX1, PAGE2, SLC36A4, TAF9, TIPARP, GPN1, SYF2, SNIP1, KBTBD2, ASB7,
UBQLN1, CSRP1, PSMD6, RIOK3, TJAP1, CAMKK1, PYCR2, PANK4, MERTK, AGAP6, CCDC13, TNNC2, DCAF8, POLR3D, MPV17, SYNE1, COQ10B, EMC6, SSTR2, BCOR, TNPO2, WAC, VAPA, ZNF10, ZNF256,
CDK17, NUAK2, CCT2, CTDSP2, KIAA0753, PER3, RICTOR, PKIG, RASGRF1, TP53RK, CASS4, TMEM45A, DYRK3, HEXA, ATAD2B, FBXO28, MUC12, RAB3GAP2, NFYB, NTMT1, MCRIP2, MAP3K9, ZNF568, ATP9B, ESCO2,
SLC31A2, TAF2, GABARAP, NFRKB, KIAA1586, EFHC1, GPHRA, AGO1, CT45A10, HAP1, RUFY1, SYNJ1, ITM2C, NFKBIL1, LCN10, ABCF1, PHLDB3, RNF207, PSEN1, COPS4, RINT1, CSRP2, OSGEP, SEC61A2, TEPSIN,
ISL2, ARPC4-TTLL3, DCAF4L1, PSCA, COMMD5, WBP11, ARMCX5, GPR146, DLL1, ZMIZ2, MXD1, CDKN2D, TRPC4AP, PIP4K2C, MCEE, ZMYM5, PIF1, SELENOW, TMEM260, NAIF1, CCNB3, NIFK, DDX39B, HNRNPH3, ERCC2,
RBBP5, SSUH2, GULP1, TOGARAM1, ABCD4, PANK2, CCDC57, AHI1, MPLKIP, MMADHC, SEC24A, ERAL1, LGMN, RBCK1, RNF13, ZNF776, ITSN2, MED30, COX4I1, ZNF280C, GTF3C3, HMOX1, XRCC4, DIS3, CALN1,
AARSD1, PAFAH1B1, NXF1, EMC3, RSF1, UBA2, PSMD7, PCGF1, OGA, ANKRD10, TMEM18, TMEM208, NOC3L, PTGES3L, TUBA3D, ORC6, HCFC2, ZBTB21, SLC41A3, DIAPH1, GALR2, ZFHX2, CYP27B1, GPR37L1, GABBR1,
BTG3, NBAS, ZNF580, ANKRD27, KDSR, FNIP1, BCKDHA, FAM174A, RAB9A, ANKRA2, USP21, PSMC2, AOC2, TRIP4, FSD1L, LY6G5C, CDO1, ZEB1, MIGA2, BCAS3, DRG2, ZPR1, NIPAL4, XCL1, SLC7A8,
ZC3H11A, BNIP3, CHMP1B, STRN4, FXYD2, ZKSCAN5, CAVIN4, SLC4A1AP, INTS9, LRRC49, KIAA1191, DSCAM, LINC02210-CRHR1, NCOA1, SEC23B, HDAC9, SNX11, LCE1B, WASHC1, TOP3A, HOXA5, LARP1B, TRIM29, DYRK4, XPA,
AKR1B1, FYRD1, ING1, DCP1A, LIF, IGF2R, SH2B3, TAGLN3, MRPL32, LGALS12, TMEM222, FIP1L1, NDUFB8, SNX16, NPC1, TCF25, KLC3, PLEKHB2, MPZL3, NBPF15, LNX1, ARRDC2, NUDT17, NSA2, IFT43,
WDR20, UBE2E2, NR2C1, MCTP1, BAZ2A, PARL, PLXNB2, HMGXB3, CEP83, SERINC3, COPS5, STAG3, MAP1LC3B2, WDSUB1, MRPS30, ZFP30, RBM47, RORA, HOOK2, MED15, ZNF16, SLC25A38, COX5A, FBXL6, MC5R,
TFB2M, DNAJC6, CFLAR, LRRC42, PICALM, GPANK1, SLC43A3, YIPF6, CPAP, ZNF829, RGL2, DNMT3A, LMAN2L, FLCN, DPM1, MAGT1, PPID, INTS6, SAE1, SH3BP1, USP32, SBNO2, WDR83, SPAG9, BBS7,
PATL1, TRAF3, SLC8A2, PSMD4, COX19, RAB24, UBE2B, XAGE5, WDR48, RAB7A, MKRN3, JAZF1, MADD, C12orf75, CCDC93, ERN1, NTNG2, KDM5A, ZUP1, MPP4, AAGAB, DHX40, BCAS2, FTSJ3, ARHGAP45,
LHFPL6, SLFN11, PAN3, ZFP36L2, IFT57, CGRRF1, COQ9, AFTPH, BTBD10, IFNGR1, PTS, SYNGAP1, GTPBP8, PAPOLG, PRKG1, RNF103, NFATC1, ZBTB49, EIF3K, UQCRFS1, RARA, IRAK2, MAP3K8, EIF2B4, U2AF2,
ARMCX1, KIF13B, PDP2, ACVR2A, BMP5, SLC43A1, WDR62, ZNF212, TIMM9, SLC41A2, AGL, CAB39, AKR1A1, CFAP300, CDKN2AIP, C12orf42, ETS1, EPC1, COPS3, COPB1, SLC35G2, DHX16, GPHN, PRKCD, SHPRH,
ARMCX5-GPRASP2, KCNH8, APOM, CCDC136, UBE2F, VXN, BLZF1, SATB1, ZNF436, PKN2, EMP3, RALB, C12orf60, CLHC1, ETNK1, EIF1B, UBAP2, DDX50, SNAP25, ZNF773, CEP63, APBB1, RNF6, WDR19, MMS19,
GABRG2, MLH1, WASHC2A, IMMT, L3MBTL4, WWP2, STX1A, ABTB2, CORIN, STK40, ATP6V1H, APOE, VCL, ZNF844, C2CD2L, CEP76, ELP2, SECISBP2L, PDLIM5, LNX2, MRPS31, GPRC5C, IPMK, DMXL2, GTF2B,
MAGEA12, IFT52, GOSR2, SLC9D1, MTMR11, MSANTD3, ZNF155, CLTB, RFFL, RPS9, ZC3H14, METAP2, FCHSD1, GABPB1, CORO7-PAM16, DYNC2H1, ID4, MBIP, VEGFA, DNAJC2, GFM2, SLC25A44, PPP1R14C, FBRS, FBXW9,
ACBD3, GPATCH8, NBR1, TNXB, TBC1D32, GGH, PTP4A2, OSTC, ZC2HC1C, EML4, SUPT7L, ZNF222, GPATCH4, HUS1, NOP58, MNAT1, SCPEP1, PRMT5, ZC3H7A, TMEM79, SLC2A3, DDX20, GGA1, PRPF3, PHF8,
CRISPLD2, USP11, SAV1

Decreased expression (1352):
HSPA8, TUBB, TUBA1B, REXO2, EIF4EBP1, RPLP0, RPLP1, RPL18A, RPS3, TUBB4B, RPL31, NME1-NME2, TMEM109, HSPA1A, NDUFB10, PRDX1, CPA4, CRYAB, SRMS, RPS5, ATOX1, SCD, TUBG1, RPLP2, TMSB4X,
RPL8, NDUFAF8, RPS4X, RPS14, EIF5AL1, MICOS13, TRAPPC1, PAFAH1B3, RRM2, NF2, RPS15, UBB, FADS2, AP2S1, CISD3, COX8A, P4HB, TFDP1, RBP1, RPS11, IL18, PMEPA1, RPL28, C1QL1, CCT7,
CCDC167, CST3, CD81, GSDMD, JUND, NDN, LGALS3BP, FTL, RPS21, POLR2E, METRN, RPS29, ARL2, VKORC1, DTYMK, TMEM160, TRAF7, UQCC3, RABAC1, TUBA1C, HIGD2A, LOC112694756, PCLAF, ZDHHC12, TSPO,
GAPDH, MRPL14, GPC1, PDLIM1, PHPT1, TCF19, PTMA, CENPB, RPL37A, MRPL57, SEC61A1, CRTAP, DNAJB1, DHCR7, RPL27A, RPS17, C19orf33, RPS7, CENPM, NHP2, SLC7A5, CALR, MYBL2, PDXK, SDC1,
HMGA1, ARL4C, AP2M1, RPS28, CLMB, HSPB1, RPL41, KRT81, SSNA1, MZT2B, RPS10, MBOAT7, MRPL12, MTHFD2, NME4, NDUFB9, RPL23, RPL34, STEAP3, TUBA3C, TAF6, OAZ1, S100A11, RPS27, CARHSP1,
METTL26, RPS18, SNRPA, CENPX, LY6E, ATP5MC1, THY1, SSC4D, NDUFB7, DNAJA1, SNRPB, BOP1, ANAPC11, BCL7C, TEDC2, DDIT4, MPG, THEM6, C12orf57, KEAP1, POMGNT2, PGP, RPL35, CYBC1, MZT2A,
LPCAT4, CALM3, HAPLN1, PTRHD1, UBA52, SSR4, GAMT, TBCB, CSK, SDC3, ARPC1A, RPS2, POTEF, PRPF19, AHSA1, SDF2L1, TUBB6, GAS2L1, NTHL1, RPL36, RBFA, PPDPF, TSPAN17, PSMB5, IRAK1,
DAG1, ASAH1, RPL37, A1BG, MICALL1, SERPINH1, LRRC20, GALK1, MMACHC, KRT8, TYMS, MRPS34, RPN1, RPL15, CSNK1E, NNMT, NDUFA11, OST4, GPRC5A, POLR2J, SELENON, LAGE3, MRPL41, SEMA7A, CKAP4,
S100A9, NDUFA3, IFITM3, HDLBP, CAPNS1, RPL22L1, AK5, LSM2, KRT17, LOXL1, RPS12, TUBA1A, IMPDH1, MIMS2, MFAP2, PPM1F, PHGDH, URGCP-MRPS24, PDIA4, TPI1, ERG28, DGCR6L, HSP90AB1, RPL38, RPS15A,
UQCR11, EEF2, RPL32, F2R, ARF5, ENO1, LSM7, NIBAN2, DNPH1, THOC6, RPL30, RPS8, ROMO1, TMEM9, RPL19, DGCR8, GNAI2, RPL39, TGM2, SYNGR1, KCNJ3, CYB5R3, PRMT2, JTB, TMEM238,
CIAO1, AHNAK2, MAPKAPK2, HNRNPAB, OLFML3, RPS24, FIBCD1, AMIGO2, C19orf53, MXD3, TUFM, VIM, LGALS1, MARCKSL1, FAAP20, RPUSD1, PCBD1, SSBP4, SHISA5, SOX9, C1orf53, NAA38, LSM10, IDH2, FOXP1,
NR2F6, NIPSNAP1, THAP7, PRPF8, DCBLD2, COX6B1, STMN1, BCKDK, TRMT2A, PYCR1, COMMD4, TECR, TWF2, RANBP1, RPL13A, PGAM4, TRAP1, DNAJC9, LSM4, UQCR10, MOGS, SMIM29, PGK1, VPS28, MPST,
SLC25A37, TPM1, SCARA3, SLC25A6, RPS20, STARD7, SPARC, NT5DC2, KRT75, OBSL1, C1orf198, RPL7A, JPT1, TXNRD1, CTSL, FXYD5, UBC, SLC2A4RG, MRPL17, IFITM2, PDZD2, CD151, S100A10, TNFRSF1A, SOX12,
HSD17B10, PTGES2, TUBB2B, FEN1, CBX2, DYNLL2, INTS1, SLC19A1, SIVA1, SLC22A17, PTPN18, PTMS, PCBP2, PACSIN3, ELOB, VPS51, MMP24, VOPP1, AP1M1, DHCR24, RPL23A, TIGD5, LAPTM4B, PPP4C, NEIL2,
HYAL2, SAC3D1, IPO4, CDT1, RPL27, FBL, GM2A, SNRPD2, KRTAP2-3, SLC1A5, STMP1, MT1X, SUMF2, CHAC1, E2F1, RPS19, AIFM2, ANXA6, TNRC18, UBL4A, CERCAM, CALM1, ICMT, SUMO2, CTDSPL,
PLCXD1, PPIB, MT2A, CITED2, FSTL1, RNASEH1, AKR7A2, KIAA0930, RTL8C, ERI3, ERGIC1, MFSD2B, BRI3BP, HCFC1R1, CNPY4, TXNDC5, SERPING1, NONO, RPS23, ELOVL1, VDAC3, NPLOC4, POLR2F, RUNX1, ANXA2,
RNASEH2C, CSKMT, L1CAM, GPT2, TMEM256, EIF2S3, IMPDH2, PTK7, FXYD6-FXYD2, ITGA3, CNFN, S100A2, PIKFYVE, GIT1, GSN, FASN, MPRIP, LPCAT1, HCFC1, NEDD8, MVP, SIGMAR1, TPT1, PSMB6, POLRMT,
TNNT1, GSTM4, RPSA, UQCC2, MYL2, AP1S1, JMJD8, POLD2, TSR3, LINC02762, HNRNPA1, NUCB1, CNN3, P3H1, PPP1CA, RPS16, KCTD15, TMEM147, MTLN, ZNF32, MT1E, TMSB10, POLR3K, PKM, CCDC12,
SH3D19, TMEM179B, NDUFS5, TMEM37, MAP1B, TMED4, SLC29A1, TRIM28, FKBP4, DPM3, DVL1, GNB1L, ARHGAP1, CALB2, RAP2B, SNRNP25, ATP5F1D, SEPHS1, TIMP2, DYNLRB1, AGTRAP, STK25, PDIA6, RUVBL1, FZD2,
CCND1, HSPBP1, FAM89B, DIPK1B, FSD1, ROGDI, MAGI1, MAP2K2, SLC38A10, SPC24, P4HA2, DPYSL3, ARPC1B, EDF1, LAYN, PTOV1, DCTPP1, CTSH, GNA12, RPS26, RNF26, UBE2L3, CLU, HDGF, CLDN4,
EXTL3, CLPTM1L, TOMM5, LAMTOR1, NCKIPSD, NDRG3, CDCA4, SRI, RPL35A, EDN2, TNNT2, PLOD1, TMEM97, KLHDC3, COX5B, RBM14-RBM4, MAP4, TGFB1I1, CD320, SPATA33, SNX17, RTN4R, TAF10, VEGFB, TIMP3,
STX10, IGFBP6, TKFC, EIF4E2, CAPN2, PRDX5, MAT2A, PPP2R1A, ZBTB45, NSD2, SCAND1, CCDC80, NES, RNF187, MTHFD1, SPPL2A, NME3, LAMTOR2, SEM1, EXT1, ZNF90, CUEDC1, JDP2, TSPAN5, CDCA3,
GUK1, ZDHHC24, CCDC9B, CPNE2, ANXA1, TRABD, THAP4, ALDH1B1, MVB12A, MRPS26, UBTF, CTXN1, C6orf15, ANP32B, TRIM56, CYB561A3, NAA10, MYL6, DNAJC5, EHD2, TIMM17B, SLC1A4, MICOS10, NPDC1, RPL18,
EHBP1L1, SMAD6, CLPP, YIF1B, RNPEP, SSR3, EI24, TMEM219, NAXE, CCM2, VCP, B4GALNT4, TSTD1, ALKBH7, MUSK, RPL14, MAGED4B, BOK, MRPS25, CAVIN1, RPUSD3, PGRMC2, ACOD1, SCRN2, PCBP1,
SFTPA2, NPRL3, BOLA2B, UCP2, LDLRAP1, GINS2, TRMT112, COL4A1, NDUFA7, TXN2, NUDT8, HINT2, DAZAP1, POFUT1, CTSB, NDUFA13, RABL6, IGFBP5, KXD1, HDGFL2, TMEM258, C22orf39, PFKL, MCM3, SCARB1,
EBPL, PDGFC, ECI2, FOXM1, LRPAP1, SLC29A4, IRS1, FAM20C, DPEP3, MYO9B, LMF2, MYPOP, CMBL, CALM2, KDM1A, DNLZ, RMND5B, BEX3, SYTL3, AP4M1, PDPN, TIMCC, NUDT1, POLR2L, TCEA2,
SLC25A10, SLC27A4, C1QTNF2, FANCA, SCO2, MRPL24, NRM, FAM50A, AGPAT2, MEA1, HSPE1, GLI2, NEURL1B, MANEAL, CXCL14, DMAC1, DEF8, MRPL13, FIS1, GPX8, TNS3, CCDC3, MESD, NDUFB2, GSTK1,
WFS1, RASSF7, GADD45GIP1, YWHAH, HIRIP3, GPS1, SLC7A11, NDUFS2, IDH1, EPHB6, S100A6, SERPINB6, BEST1, BRAT1, RHOF, NPPC, APLP1, RNF138, UBAC1, FAM114A1, ATRAID, KANK2, MAPK12, COLGALT1, MCM6,
TOMM22, FSCN1, CAV1, ZBTB42, PSMG4, B4GAT1, TMEM53, CARM1, P3H4, HNRNPA0, TRIM16, MRPL34, DTD1, TRIOBP, TOMM7, QPRT, DDOST, MCM4, SLC25A23, UXT, NPC2, DFFA, ECH1, MKI67, C11orf68,
IFT22, CKLF, LHPP, RPP21, ZNF358, COA3, MID1IP1, CTSD, FLYWCH2, DBNL, SMAD3, HRAS, UBE2D4, MARVELD1, BRICD5, SDC2, MCM5, CSDE1, TAGLN2, PYCR3, MAN1B1, NAP1L1, ETFB, GNPTAB, WDR18,
BCAT2, GPAA1, PPAN-P2RY11, PODXL, PRXL2B, INTS11, CAMK2N1, UCK2, TAF15, RPL12, JOSD2, BABAM1, GPC4, MIIP, USP5, GTPBP3, FKBP9, ISG15, SOD1, UBE2C, SZRD1, MVD, NIN, ZNF74, AIG1,
GDF11, TKT, CCDC85B, NREP, RPS25, RAB40C, C19orf81, SREBF1, TBC1D24, CHST14, SPEG, HNRNPD, NDUFC2, DCXR, RPS3A, PLXND1, RPL7, SMARCD1, CTSC, LARP6, NENF, MRPL55, POMT1, TP53I3, FOXS1,
NMU, HSPA5, PCIF1, DGAT1, TLN1, TBCD, RPL29, CKB, NSDHL, COL4A2, KCNMA1, TTLL12, CLEC11A, LMNB1, SARS2, TPGS1, PLPP2, F12, MGST3, SCRIB, DBN1, TBC1D1, MRC2, PAQR4, NOP56,
SAFB, NELFB, TMSB15B, MRPL16, HERC2, RPS27L, EVL, TUSC1, CANT1, FHL2, COMMD9, CBX1, NBEAL2, CALU, PCOLCE, ANKRD9, CNPY3, TIMM10, CUEDC2, MLF2, CENPV, HAUS8, MYDGF, MMP14, RPS10-NUDT3,
SH3BP4, IER3IP1, HSPD1, ACOT7, NEFL, LTBR, PCBP4, PHETA2, PSPH, HNRNPA3, MAPKAP1, SKI, HMOX2, DLL3, TLE5, TNNI3, AHNAK, PXMP4, PCYT2, NUTF2, SLPI, MYD88, NDUFS7, ALKBH5, COX7C,
MAGED1, ECHS1, HDAC7, EIF2AK4, MANBA, ZNF749, SLC25A1, NUP62, FUS, AP2A1, NDUFV1, CSE1L, MAP4K2, GALNT2, GNB5, FUOM, MOV10, PNKD, PSMD3, SF3B5, RNF216, RHOG, PRAF2, NEK6, RUNX2,
INTS5, MRPL20, THAP11, ST3GAL2, ZNF511, NCOR2, GEMIN4, TRIM58, SPATC1L, NDST1, NFE2L1, APRT, TGFBI, ALDH16A1, ZNF592, RTL10, BACE2, STOML2, TMED9, POP7, TPTEP2-CSNK1E, IMPA2, NCAPH2, KCTD20, NUCKS1,
JPH3, KDELR3, SNPH, LYPD6, MYL9, SSU72, MAP3K12, MTFP1, ITPKA, DDX3X, CHPF, TMEM106C, RNF220, TEX261, GALNT17, RNASE12, MKNK2, ASF1B, SSH1, BMP4, APOL1, MICAL2, UBL7, CYB561D2, HAUS4,
COMMD6, AEBP1, NME2, BIN1, SLC29A2, ANKRD52, TRIB3, ASL, SIRPA, TARBP2, MED16, NDUFV3, COL1A1, TMEM161A, CDCA5, SERBP1, SNX5, PNPLA6, MTHFD2L, CMTM3, TK1, C19orf12, TEX264, WNT5B, CAMK2G,
NUDT15, PHF19, MSMO1, MRPS16, C8orf82, EPDR1, GPX1, MED25, NCAM1, ATG10, RGMA, TMA7, REX1BD, NELFE, KCNG1, PPP1R14B, ASIC1, KCNIP3, SLC39A3, DYNLT1, SLC33A2, VAMP3, IGF1R, SH3KBP1, EPN1,
LMAN2, CCND3, NBEAL1, PRPF31, RPL17-C18orf32, PRR11, PRKCSH, EXOSC6, CLSPN, TXNL4A, PARK7, TIMM8B, ANAPC15, CTU1, ALPP, PRR5, CTPS1, CHST12, APEX2, GOLM1, EEF1D, SUPT16H, ERGIC3, TIMM13, RTN3,
MLEC, ADAMTS12, INHBA, MED24, HSPA1B, KDELR2, KAT8, MCM7, GID8, BRD3OS, HRCT1, CRIP2, DEGS1, RIPOR2, REEP2, B3GALT6, TREX1, LAMA5, MELK, SPANXB1, FAM120C, SNRPN, CTBP1, ADORA1, ERBB2,
ACKR3, POLR3H, HINT1, POLR2I, NACC2, PARVB, MRPL23, TIMP1, FES, PRRX2, TSKU, TUBB4A, EDARADD, SORBS3, ARSI, IQSEC2, LZTS1, DPYSL2, UQCRQ, FAU, ACTN4, MAF1, BLOC1S1, NAP1L4, RGS12,
PIDD1, MRPL11, ENHO, CDK16, RPS13, WWOX, TACC3, PCK2, ANKRD39, C1orf122, LAMTOR4, DDX54, ATP5MC2, NDUFA9, PSAT1, EHD3, NCF2, CLNS1A, FBLN1, ECI1, MAD2L2, BCAR1, PWWP3A, STN1, SAMD1,
MDK, FKBP1A, S100A4, ANAPC5, ZC3HAV1, TEDC1, HSF1, NUDT18, SLC38A2, RAB7B, ABHD14B, NCS1, HPS6, CD9, SYTL1, PRAG1, MCRS1, PCYOX1, NDUFS6, RAB26, GMPPA, CASKIN1, PPIL2, AXL, CDC20,
CAPN15, SET, RGS19, TPD52L2, ANXA8L1, GDE1, PPP1R7, COL6A2, ACTG1, CHID1, CPSF1, LAMC1, RAB8A, SHISA4, STAB1, ALPK2, PRDX4, CPTP, RNPS1, TPGS2, MPND, C1QTNF6, VDAC1, BIRC5, SMARCB1,
KCTD14, PPIC, GLIPR2, ENC1, NFIB, SDHAF2, CCL26, PEMT, E4F1, BCL2L1, STK11, CCNQ, SPCS3, TMPO, PDLIM7, RNF41, RAPGEF1, FLNA, HMBS, SERPINE1, MIB2, NCSTN, CHST6, PFKP, RCAN3,
ZCCHC24, LRTOMT, GTPBP6, RNF135, SLC6A9, CDC123, RTKN, CZIB, KHK, EIF6, RANBP3, NAE1, ATP5PF, PDCD5, GLO1, THAP12, TMEM223, DTX2, TRIM25, ARID5A, YWHAE, TTL, VANGL1, YWHAQ, MAB21L4,
CHAMP1, TBC1D5, ADA, KAT2A, KATNB1, GSTO1, LTBP3, CENPH, ATP6V0E2, EIF4EBP2, ZNF71, SLC27A5, MGMT, MYL6B, CEP250, DSE, YPEL1, SERINC2, MTG1, PARP1, TMEM121, DENR, CCN2, PCNX3, MED22,
MCRIP1, LDOC1, CHRAC1, P3H3, MYEOV, MYH9, NT5C3B, PHLDB1, ARPC5, SLC12A9, MON1A, PGM1, CORO2A, SOX4, PLD3, PABPC1, ELMO3, CA12, MMP2, NAGA, FAM234A, TCFL5, SYT17, TBC1D14, WDR5,
DNASE2, DENND10, CHPF2, NRGN, HACD3, MLST8, COTL1, NCLN, PROCR, NAT14, TMEM271, RABIF, DSCC1, RRP7A, RSAD1, HMX2, NUBP2, SLC25A3, UBE2L6, RIMS3, YLPM1, TMEM107, CDC25B, TUB, SNX21,
RETREG2, GNB1, PLAUR, TMEM141, B4GALNT1, CCT3, SURF4, NDUFAF3, SPSB1, DDTL, DYSF, NADSYN1, GNAS, RNPEPL1, PTPRA, SAPCD2, RAN, CDC6, MRPL49, SNU13, PDE4A, MRPL52, MAVS, NUDT14, ZBED3,
CCDC134, CDC42EP4, GNAZ, APMAP, PAX5, SPTB, FHOD1, ZNHIT1, HSP90B1, NANOS1, FIBP, TMPRSS5, SYCE1L, OGFR, LFNG, FGF21, TCF7L1, LRFN3, VPS72, TMEM54, TMEM177, KRT14, MAP4K4, MINDY4, ABLIM1,
DUSP18, SLC52A2, MROH6, PNKP, USP22, ING5, CHST3, AK1, ADAR, RPL10A, ZNRD2, FAM120A, MOSPD3, ANAPC16, EME1, RAD54L, USF2, UCK1, BEAN1, ZNF302, TIMELESS, ZDHHC8, PACS2, DNASE1L1, AKT2,
HSDL1, TOP1MT

Gene list: BE-79-QU25_10uM
Dose=10uM, Emetine, Translation inhibitor targeting RPS14, RPS20 (Novartis, 10219)
Link: https://pubchem.ncbi.nlm.nih.gov/compound/10219
